Gene list: (S)-Crizotinib_LS 180
Species: Homo sapiens
Database: Harmonizome dataset Tahoe Therapeutics Tahoe 100M Perturbation Atlas
Description: (S)-Crizotinib perturbation in LS 180 cell line (Tahoe Therapeutics)
Set type: drug perturbation
Association: gene-drug perturbation associations by differential expression of gene following drug perturbation
Measurement: gene expression by RNA-seq

Increased expression (100):
HSP90B1, HSPA5, NPSR1, GBE1, DSPP, HSD17B12, EZR, FAM13A, SCD, INSIG1, GPRC5A, CEMIP, LDHA, FAT1, AGAP1, PRELID2, ZNF292, FNDC3B, TXNIP, NDRG1, CCNY, ITGA6, FLNB, TNFRSF10B, ERO1A,
YWHAZ, HSP90AA1, HMGCS1, P4HA1, SPTBN1, PTPRR, EREG, ESYT2, CYP51A1, FDFT1, FHIP1A, FOS, CALB1, GPHN, FDPS, MYH9, ITGB1, AHNAK, EPB41L2, RREB1, CTNNA1, KDM7A, ARHGAP12, LRRC1, ITPRID2,
ACSL3, ERRFI1, TRIO, LMO7, PPARG, TNIK, PPP2R2A, SLC35A3, MGAT5, LRBA, MSMO1, UBA6, LRCH1, TBL1XR1, ADIPOR2, LIMCH1, FNBP1L, LPIN1, GFPT1, KDM4C, EHF, VEGFA, ARHGAP26, CDC42SE2, RTN4,
EEF1A1, ZFAND3, PTEN, DENND1A, BZW1, ADD3, AKAP13, MED13L, ITPR2, SEL1L, RAD51B, TANC1, CALR, PARD3, PDIA3, PHLPP1, SREBF2, HSPD1, INSIG2, SERINC5, TMEM135, RBPJ, OSBPL9, TM9SF3, IQGAP1

Decreased expression (100):
PTMA, TMSB10, RPS6, TPT1, RPL35A, GAPDH, RPS19, RPS8, RPLP1, RPL34, RPS12, S100P, RPL23, RPLP2, RPL37A, MUC6, FTL, RPL5, CD55, RPL9, RPL19, ACTG1, RPL12, RPS3, EIF1,
RPL26, RPL31, RPS24, RPL36, ISG15, S100A6, RPS23, RPS25, AREG, RPS13, ATP1B1, RPL7A, RPS27A, RPS29, RPL37, RBM25, RPL11, RPS14, RPL27A, RPL17-C18orf32, RPLP0, RPS21, S100A9, HMGA1, RPL36A,
RPL18, MT2A, RPS27, RPS11, RPS17, RPL8, RPL32, GDF15, COX4I1, IER3, UQCRB, RPL27, PNISR, ATF4, RPL30, RPL28, RPS16, RPL35, SERF2, MYL12B, PRRC2C, TFF1, RPL7, RPS10, B2M,
UQCRQ, RPS5, RPL10A, RACK1, TFF3, EIF5B, PABPC1, LMNA, PIGR, RPL38, MT1X, CCND1, RPL36AL, RPL15, CLDN7, ARL6IP1, RPL13A, MYO1E, RPS2, HMGB1, S100A10, GUK1, RPS20, EEF1D, GADD45A
